Organism: Homo sapiens
Source: Harmonizome dataset LINCS L1000 CMAP Signatures of Differentially Expressed Genes for Small Molecules
Set type: small molecule perturbation
Association: gene-small molecule associations by differential expression of gene following small molecule perturbation
Measurement: gene expression by L1000 assay

Increased expression (238):
BCL6, RPS27L, P4HA2, SLCO3A1, BRD2, F8, C6orf62, GOLGA8B, TIMP1, ERAP2, S100A2, TRIM29, CHMP5, NINJ1, SLC1A1, DST, CHIC2, SESN1, RPP38, TP53I3, TWIST1, TUFT1, SNAPC1, EXOSC4, LGALS3BP,
STC2, CCL18, MAB21L1, GPX3, FUCA1, IGHM, CPM, ADAMTS5, GATA2, PEG3, HOMER3, MAFF, PI3, TSC22D3, SOX9, H2AC6, TMT1A, MIR22HG, CD55, HLA-G, ITGA3, G0S2, PSMB9, GADD45A, HLA-C,
TXNIP, RARRES1, FAS, FABP4, SYNM, VDR, VAMP8, RRAGD, BLCAP, DYRK3, SERPINE1, DHRS2, CITED2, TIGAR, SCPEP1, COQ8A, SFXN3, EGR1, EFNB2, BEX4, CEBPA, TAP1, KDSR, PSMB8, CCL5,
ZMAT3, 1060P11.3, RALGDS, SAT1, MAGED2, AMOTL2, GSTM3, MT2A, SCN3A, PDLIM4, KRT6B, CCDC90B, NCF2, CLEC2B, ORAI3, KLHL24, HLA-A, TENT5A, ALDH5A1, SULT1A1, HLA-B, CLGN, AAMDC, GAA, CCNG2,
KRT5, CXCL13, ADRB2, C1orf116, KLF4, ETV5, GPX1, ARMCX1, TMEM59, PCDH7, CYB5R1, BTG2, FDXR, KRT17, N4BP2L2, RUNX1T1, TBX3, PLXNA1, TACSTD2, MS4A4A, KRT6A, PTGER4, STAT3, MAF, ZNF529,
ASS1, TNFSF10, MAFB, TNFRSF10B, CSRNP2, CES2, GOLGA8A, CDKN1A, ATMIN, DUSP2, GATA3, RAMP1, SLC31A2, PLAAT4, FOSL1, GLS, TUSC3, PMAIP1, AREG, IER2, FEZ2, HCP5, CDC42EP3, MICALL1, ADO,
TP63, ACTA2, VAT1, PTX3, PPIF, IER5, H2AC25, GRN, FOXO4, HLA-F, ATF3, H2BC12, PLK2, BTG3, UBL3, FOSB, PLK3, HLA-DQA1, PODXL, F13A1, GALE, GOLGA8H, PHLDA3, ISG15, BHLHE41,
SPATA20, HLA-E, GSDME, PTN, ZNF468, SERPINB5, ABCB6, TRIM22, SELENOP, DUSP14, FOSL2, CADM1, REG1A, LAMB3, DUSP6, DUSP7, KRT14, TOB1, TNFRSF12A, POSTN, CST3, IFI27, BCL10, SMG8, P4HTM,
PHLDA2, INPP1, CCDC92, PLA2G15, FZD6, CXADR, JUNB, CMAHP, HOXA5, TKTL1, CHMP6, DDB2, ACBD3, H2BC5, BST2, CLCA2, VEGFA, TOR1A, SLC25A4, KRT23, KLHL9, SLFN12, CDK5R1, SFN, RBKS,
AKAP8L, PLAT, ABHD4, EGR2, CTTN, CFB, TRIAP1, RSL1D1, SNAI2, DSP, MAOA, LY75, GPER1

Decreased expression (246):
AARS1, ADAM10, AEBP1, AGR2, AKAP12, AKR1C1, AKR1C2, AKR1C3, ALDH1A1, ALDH3A1, AMD1, ANP32E, AQP1, ARHGEF10, ASPM, ATAD2, AURKA, AURKB, AUTS2, BIRC5, BLM, BRCA1, BUB1, C4BPA, CA2,
CBS, CBX5, CCNA2, CCNB2, CDC20, CDC25A, CDCA3, CDK1, CDKN3, CEACAM6, CENPA, CENPE, CENPF, CENPN, CENPU, CEP55, CFH, CHCHD3, CHEK1, CIT, CKS1B, COBLL1, COL1A2, COL5A2, COL9A3,
CP, CREB3L2, CRYM, CSGALNACT1, CST1, CUX1, CXCL1, CXCL5, DCN, DHFR, DHRS3, DLGAP5, DNM1, DOCK4, DPYSL2, DSCC1, DTL, DUT, ECT2, EHBP1, EIF5A, ELAVL1, ENO1, ENOSF1, EXO1,
EZR, FABP5, FABP7, FANCI, FGA, FGB, FGFR3, FGG, FHL1, FOXM1, GATM, GDI2, GINS1, GINS2, GMPS, GPX2, GRB14, H2AZ2, HBB, HBD, HELLS, HILPDA, HJURP, HMGA2, HMGB2,
HMGCS2, HMMR, HNRNPA2B1, HNRNPA3, HNRNPDL, HPRT1, HSD17B11, IARS1, ID1, IGFBP4, IMPA2, IPO7, KIF11, KIF14, KIF15, KIF18B, KIF4A, KNTC1, LAMP5, LCN2, LEF1, LGR4, LMNB1, LMNB2, LOXL1,
LPL, LYZ, MAD2L1, MAP7, MATN2, MBNL1, MCM10, MCM2, MCM3, MCM4, MCM5, MCM6, MCM7, ME1, MELK, MGLL, MID1, MKI67, MLPH, MSH6, MTHFD1, MUC5B, MYBL2, MYO10, NAP1L1,
NCAPG, NCAPG2, NCAPH, NCOA3, NEK2, NETO2, NME4, NQO1, NR2F2, NR3C1, NTS, NUSAP1, PAICS, PAPSS2, PBK, PCLAF, PCOLCE2, PCSK1, PDE4B, PDGFRA, PDLIM5, PDS5A, PECR, PFAS, PFKP,
PGD, PHGDH, PLA2G2A, PLCXD1, PLIN2, PLK1, PLK4, POLD2, POLE2, PON3, PPFIBP1, PRC1, PRIM1, PRKDC, PSAT1, PSD3, PYCR1, RAD54B, RAP1GAP, RBM3, RBPMS, RFC2, RFC3, RFC4, RHOBTB3,
RRM2, S100P, SEPHS1, SEPTIN11, SLC4A1, SLC7A11, SMC4, SNAP25, SPC25, SPTBN1, STAG2, STEAP1, STMN1, STMN2, SYT1, TACC3, TCF12, TCN1, TESC, TFF1, TGFBI, TGFBR2, TGM2, TIMELESS, TK1,
TM9SF3, TMED10, TMEM97, TOP2A, TOP2B, TPR, TPX2, TRIP13, TSPAN13, TTK, UBE2C, UCHL1, UPF2, VCAM1, VCAN, VRK1, VRK2, XIST, YKT6, YWHAH, ZWINT

Set: BRD-K21680192_mitoxantrone_A549_24_h_3.33_um
